# Nutlin-3a MCF7 5uM-24hrs GSE47042

Organism: Homo sapiens
Source: Enrichr library RNA-Seq Disease Gene and Drug Signatures from GEO
Set type: genes differentially expressed between conditions of a GEO RNA-seq study
Resource: http://www.ncbi.nlm.nih.gov/geo/

Up-regulated or higher (497):
ABCA12, ABCC1, ABCC3, AC007325, AC010970, AC240274, ACADVL, ACTA2, ACTN4, ADAMTS7, ADGRG6, ADIRF, AEN, AFF4, AGR2, AGRN, AHNAK, AL513122, ALDH4A1, ALDH7A1, AMOTL1, AMZ2, ANK3, ANXA2, ANXA4,
AP000769, AP1G2, APPBP2, AQP3, ARFGEF2, ARID4A, ARRDC1, ASCC3, ATOSA, ATP6AP2, ATP6V1A, ATP6V1G1, ATP8B2, B4GALT1, BAG1, BAMBI, BASP1, BAX, BBC3, BCAS1, BCL2L1, BLOC1S2, BLOC1S6, BTG1, BTG2,
C14orf132, CACNG4, CAPN1, CAPN2, CAST, CAT, CCDC90B, CCND1, CCNG1, CCNG2, CD24, CD59, CDC42SE1, CDC50A, CDH1, CELSR2, CHMP3, CHPF, CIC, CITED2, CLCA2, CLDN4, CLEC3A, CLU, CMBL,
CNOT1, COPA, COPB2, COPG1, COPZ1, COX6C, COX7A2, CROT, CSNK1G1, CST3, CTNND1, CTSD, CTTN, CUEDC1, CUL7, CYFIP2, CYP24A1, DAAM1, DDB2, DDIT4, DDR1, DEPTOR, DGKA, DHRS2, DKK1,
DOCK5, DOP1B, DRAM1, DSP, DUSP16, DUSP4, DYNC1H1, DYRK1B, ECE1, EEF1A1, EEF1G, EEF2, EEIG1, EI24, EIF3H, EIF3L, EIF4B, ELAPOR1, ELF3, EME2, EPAS1, EPHB4, EPPK1, EPS8L1, EPS8L2,
ERBB2, ERBB3, ERRFI1, ESR1, ETFA, EZR, F11R, FADS1, FAM174B, FAS, FAT1, FBP1, FBXO22, FDFT1, FDXR, FIBCD1, FLNA, FLNB, FMN1, FOS, FOSL2, FOXA1, FOXO3, FTO, FUT8,
FXYD3, G6PD, GAA, GADD45A, GALC, GALNT10, GATA3, GDF15, GET3, GIPC1, GLUL, GM2A, GNS, GOLGB1, GPD1L, GPRC5A, GREB1, GRINA, GRN, GSK3B, GSN, GSS, H2BC21, HIF1A, HIPK2,
HMGCR, HMGCS1, HSPA4L, HSPB1, HSPB8, ID1, ID3, IER3, IGF1R, IGF2R, IGFBP4, IGFBP5, IGSF3, INHBB, INKA2, INPP4B, ISCU, ITGA3, ITGAV, IVD, JAK1, JUP, KCNK15, KCNK6, KDM4A,
KDM4B, KDM5B, KDM6B, KHNYN, KIAA0513, KIAA1217, KIAA1328, KIAA1671, KLF4, KRT18, KRT19, KRT8, KRT80, LAMB2, LAMC1, LASP1, LGALS3, LIMA1, LIMK2, LMBR1, LMCD1, LMNA, LONRF2, LPCAT1, LPIN3,
LRATD2, LRBA, LRP1, LRP10, LXN, LYPD3, MAGED1, MAGED2, MAP3K1, MAP4K4, MAVS, MBNL2, MCCC2, MCL1, MDM2, MED13L, MGRN1, MIMS2, MIPOL1, MKNK2, MLF2, MLPH, MON2, MOV10, MREG,
MSI2, MSX2, MT-CO1, MT-CO2, MT-CO3, MT-CYB, MT-ND1, MT-ND2, MT-ND4, MT-ND4L, MT-ND5, MT-ND6, MTRNR2L1, MTRNR2L10, MTRNR2L12, MTRNR2L4, MTRNR2L6, MTRNR2L8, MVP, MXD4, MYH14, MYH9, MYL12A, MYL6, MYO1B,
MYO6, MYOF, NACC2, NADSYN1, NAV2, NCOA4, NEBL, NHERF1, NMD3, NOP53, NPEPL1, OBSL1, OPHN1, ORAI3, PAPSS2, PARD6B, PDCD4, PERP, PGPEP1, PHLDA3, PHPT1, PI4K2A, PIK3R1, PIK3R2, PIK3R3,
PISD, PLCD3, PLEC, PLEKHF2, PLK2, PLXNB1, PLXNB2, PMEPA1, PNPO, PNRC1, POLH, PPL, PPM1D, PPP1R3B, PREX1, PRICKLE2, PRKX, PRODH, PROM2, PRSS23, PSAP, PSD3, PSD4, PSME1, PTP4A1,
PTPRF, PTPRK, PXDN, QARS, RAB11A, RAB1A, RAB31, RAB5B, RAP2B, RASAL1, RASEF, RASGRP1, RBL2, RET, RETSAT, REV3L, RFX5, RFX7, RHOC, RHOQ, RMND5A, RNF19A, RP11-295K3, RP11-611O2, RPL10,
RPL13, RPL13A, RPL3, RPL34, RPL37, RPL39, RPL6, RPS18, RPS19, RPS24, RPS27, RPS27L, RPS4X, RRM2B, S100A10, S100A11, S100A14, S100A16, S100A6, S100P, S1PR3, SARS1, SASH1, SCD, SCRIB,
SEC22B, SEC31A, SEMA3C, SERINC5, SERPINB5, SESN1, SESN2, SESN3, SEZ6L2, SH3BP5, SH3GLB2, SHANK2, SLC11A2, SLC12A2, SLC12A4, SLC22A5, SLC25A24, SLC25A6, SLC26A2, SLC2A1, SLC35F6, SLC38A2, SLC43A2, SLC6A14, SLC7A2,
SMAD3, SMIM10L2A, SMIM14, SNX1, SOX4, SPATA18, SPATS2L, SPINT1, SPTSSB, ST3GAL1, STARD10, STAT3, STC2, STEAP3, STOM, SUCO, SULF2, SUOX, SYTL1, SYTL2, SYTL5, TACSTD2, TAP1, TBC1D8B, TBC1D9,
TDRKH, TEP1, TFF1, TGFBI, THSD4, TIGAR, TIMP3, TM7SF2, TM7SF3, TMC4, TMEM131, TMEM132A, TMEM45A, TMEM63B, TMSB4X, TNFRSF10B, TNFRSF10C, TNFRSF12A, TNFSF15, TNIP1, TOB1, TOM1L2, TOP2B, TP53I3, TP53INP1,
TP53INP2, TPM4, TPT1, TRAF4, TRAFD1, TRIAP1, TRIM16, TRIM26, TSC22D1, TSC22D3, TSPAN15, TSPYL1, TSPYL2, TTC39A, TUBA1A, TXNIP, UBC, UBE2H, UCP2, UGDH, ULK1, UNC13D, VAMP8, VCP, VMP1,
VPS13C, WASHC2A, WBP1, WDR1, WDR6, WIPI1, WWC3, WWP1, XBP1, XG, XPC, YPEL2, YPEL5, ZDHHC7, ZER1, ZFP36L2, ZKSCAN1, ZMAT3, ZNF217, ZNF219, ZNF337, ZNFX1

Down-regulated or lower (497):
SPTBN1, XPOT, THAP12, RFC3, EEF1B2, HSPD1, IPO7, DDX23, SAE1, H1-10, SLC38A1, TPI1, PPP1CA, CENPF, UNG, ATP1A1, ANP32A, CEP55, WDR5, ECT2, HNRNPU, CENPN, U2AF2, SLC25A5, EIF4H,
HSPA8, UBA2, RBMX, SMC2, PRMT1, SHMT2, TELO2, EEF1A2, MAZ, KIF23, NCOA3, NAP1L1, CANX, LMNB1, MTMR4, GPI, ALYREF, PRRC2C, ODF2, PPT1, POLD1, CENPE, PDIA4, HSPA5, DDX21,
PBK, FASN, CALM3, GAPDH, HNRNPA1, RPS17, KIF2C, NDC1, YWHAH, MCM7, PSMC3, TCP1, MAL2, EIF5A, BRIP1, SMPD4, SF3B1, CYCS, TOP1, IRAK1, LAPTM4B, NCOR2, USP7, HYOU1, CS,
GNAS, FOXM1, CHD4, ATP2A2, ABCE1, GLO1, RFWD3, SPAG5, RAD23B, TTF2, SLC7A5, CIZ1, ATAD2, SLC25A39, EIF3B, UHRF1, CSE1L, CCDC47, POLD2, HACD3, ZWINT, STIP1, HSPE1, CDK2AP1, NCAPH,
HINT1, IARS1, CCNA2, RPS3, PHB1, SF1, H1-0, CCNB1, ACTB, SMC1A, CCT8, GDI2, HNRNPA2B1, TPM3, NPM1, KHSRP, DDX39A, TRIM28, TUBB4B, CALM1, CCT3, PRRC2B, UBQLN1, HNRNPH1, MARS1,
HNRNPH3, NRAS, EIF4G1, PSMD12, CYC1, TIMELESS, MKI67, HNRNPK, TCF3, PKM, KIFC1, H2AZ1, FAM120A, EIF3A, TPX2, AKT1, DARS2, KIF5B, ESPL1, HNRNPDL, STMN1, HMGB1, CTNNA1, YWHAE, SAPCD2,
RPL41, MRPS34, PTPA, TRAP1, NUP205, PRRC2A, XRCC5, IQGAP3, ILF3, TUBB, CAPRIN1, PSMC5, NUCLEOLIN, TAGLN2, STARD7, PTMA, HMGN1, HMGB3, FBL, CAND1, IPO4, BMP7, RPL35, PTBP1, PABPC4,
CHTF18, UBTF, HMGA1, SNRNP200, PDIA6, PFN1, MCM4, PRMT5, KARS1, ENO1, TK1, FANCI, MDC1, CLTC, TRA2B, PSMA7, NOP56, MRFAP1, UBE2S, MSH6, CKAP5, LMNB2, HNRNPD, CHCHD2, RECQL4,
PAICS, FKBP4, HMGN2, CCT5, RPL14, PRPF8, RNPS1, KNL1, SET, TCOF1, TXNRD1, ANLN, ASPM, RIF1, NUP188, GINS1, NACC1, PPP2CA, DDX46, SLC3A2, EIF5, NOLC1, RPN1, KPNA2, NCAPD2,
KIF20A, DDX3X, ANP32B, RPS6KB1, TUBA1C, CAD, PSMD6, CNBP, SUPT16H, VDAC2, AURKA, KIF22, TMBIM6, EWSR1, NOC2L, PRPF6, USP1, HSP90B1, HSPA1B, PPIA, SSRP1, HIPK1, TUBA1B, FEN1, CCNB2,
MAD2L1, KPNB1, DIAPH1, EPCAM, PGAM5, POLE3, DLGAP5, PRPF19, YWHAZ, TAF15, H2AX, BCLAF1, PRKDC, DHX9, CDK2, MTCL2, CCNF, PRC1, TMED2, RACGAP1, ITPR3, KCTD3, BIRC5, WNK1, GMPS,
EPRS1, EIF2S1, ANAPC1, HSPH1, MYBL2, SMARCD2, ILF2, EIF3C, TOPBP1, XPO1, GSE1, ETF1, DHTKD1, YWHAQ, POLR2A, ANP32E, SLC7A1, AARS1, NASP, MATR3, NUCKS1, CCT7, GINS2, RPLP0, MCMBP,
ARF1, NFE2L1, SNRPB, MAT2A, PTPN11, DDX18, ISOC1, FANCD2, RPL8, HNRNPR, PPM1G, TFRC, ATP5F1B, IVNS1ABP, PAPOLA, RHOA, CACYBP, HNRNPC, TMPO, LARP1, CBX1, PARP1, RBM8A, SERBP1, ATP5MC3,
ANKRD52, PKMYT1, ARPP19, TPR, MTHFD2, CALM2, TOMM40, DHFR, MTHFD1, CCT6A, MTDH, PUF60, CDT1, SRRM2, GPD2, CBX3, USP10, NUP210, ODC1, SPINT2, RBBP7, SF3B2, TROAP, PGAM1, CDV3,
ARHGAP11A, KNTC1, RPS16, PTGES3, GCN1, RPS2, TSPAN13, KIF14, BSG, PRELID1, DDX6, DYNLL2, FUS, HMMR, PAQR4, MCM10, HNRNPM, G3BP1, MCM3, PHB2, SKA2, DEPDC1, YME1L1, BOP1, PLK1,
UBB, BUB3, DEK, CDC25B, H3-3B, TACC3, CFL1, EIF4A1, SRSF1, SERPINH1, XRCC6, MCM2, PCNA, LY6E, SUMO3, TRIM37, PCBP1, RAD21, PRKCSH, PFKP, NCKAP1, SLC1A5, HSPA9, SMC4, PRR11,
HNRNPA3, ANXA5, TBL1X, HNRNPF, RRM2, HMGB2, EIF4EBP2, NAA50, RRM1, NCAPG, OAZ1, UBE2C, HNRNPL, PA2G4, EIF4G2, SRSF2, FANCA, TARDBP, TXNDC5, CENPB, RAD51C, PDS5A, PIEZO1, ITPRID2, HDGF,
NUP160, KIF11, TOP2A, PLCG1, JPT2, RPS2P5, CCT2, CSDE1, MORF4L1, DNMT1, ZWILCH, PPP1CC, SYNCRIP, YBX1, PRELID3B, DNAJC9, PSMD2, HSP90AB1, EIF5B, HNRNPAB, CCT4, NOL11, AZIN1, TUFM, ADRM1,
GSPT1, GNPNAT1, LDHA, SRSF7, TONSL, ZDHHC20, NSD2, HNRNPUL1, SEPHS1, ALDOA, BUB1, POLE, CBX5, PCBP2, NCAPG2, IPO5, ARL6IP1, CDK1, MCM5, EIF1AX, SF3B3, SMC3, SURF4, NME2, BAZ1B,
CDC20, IARS2, NUP107, RAN, SRSF3, NUSAP1, BRI3BP, RANBP1, USP5, LRRC59, RABL6, ACTR2, PABPC1, SFPQ, GANAB, SMARCA4, NUDT21, CDCA5, LRPPRC, MCM6, RPSA, DKC1

Study: GSE47042
